Organism: Homo sapiens
Source: Enrichr library LINCS L1000 Chem Pert
Set type: genes differentially expressed after treatment with a drug or compound
Resource: https://clue.io/

Up-regulated or higher (60):
IGHM ALDOB CDK7 ERAP1 ZNF821 CD93 GUF1 ZSCAN5A ADRB3 INSL6 DLEC1 TCF20 PATJ ZSCAN18 ASB4 CREM NR3C1 IPO9 TBP CYP4F11 CLOCK KIF18B CMAS SLC25A46 ZNF862
IKBKB ZXDC CACNB2 KNL1 KCNQ1DN ZSWIM1 IL12A AREG ZSCAN2 INF2 NRG1 TGM2 AP1S2 KDELR2 ACTL7A SLC1A4 ZWILCH PRR14 EHD3 BRD3OS IL11RA KAZALD1 KLK8 ANK1 GRK6
ULK2 DRD1 C5 NR4A3 CD40 CYLD KDM4C TBC1D1 YME1L1 DEFB1

Down-regulated or lower (42):
- ENPP1 (ectonucleotide pyrophosphatase/phosphodiesterase 1)
- ZZEF1 (zinc finger ZZ-type and EF-hand domain containing 1)
- EPAS1 (endothelial PAS domain protein 1)
- EIF1AX (eukaryotic translation initiation factor 1A X-linked)
- ATP5PO (ATP synthase peripheral stalk subunit OSCP)
- CNNM3 (cyclin and CBS domain divalent metal cation transport mediator 3)
- HLA-DRA (major histocompatibility complex, class II, DR alpha)
- SMG7-AS1 (SMG7 antisense RNA 1)
- HCG4B (HLA complex group 4B)
- BMP2 (bone morphogenetic protein 2)
- FPGS (folylpolyglutamate synthase)
- EFCAB11 (EF-hand calcium binding domain 11)
- APMAP (adipocyte plasma membrane associated protein)
- MRM1 (mitochondrial rRNA methyltransferase 1)
- CELA2B (chymotrypsin like elastase 2B)
- ZNF839 (zinc finger protein 839)
- POLR1HASP (POLR1H antisense, pseudogene)
- CDT1 (chromatin licensing and DNA replication factor 1)
- CLSTN1 (calsyntenin 1)
- CDC14B (cell division cycle 14B)
- ATP2B2 (ATPase plasma membrane Ca2+ transporting 2)
- OPLAH (5-oxoprolinase, ATP-hydrolysing)
- SLC27A3 (solute carrier family 27 member 3)
- DNTTIP2 (deoxynucleotidyltransferase terminal interacting protein 2)
- AAK1 (AP2 associated kinase 1)
- PPIC (peptidylprolyl isomerase C)
- MAPKBP1 (mitogen-activated protein kinase binding protein 1)
- ZSCAN16 (zinc finger and SCAN domain containing 16)
- FGFR2 (fibroblast growth factor receptor 2)
- PRDM16 (PR/SET domain 16)
- TMEM230 (transmembrane protein 230)
- SESN1 (sestrin 1)
- ZYX (zyxin)
- TRAM2 (translocation associated membrane protein 2)
- CYP3A43 (cytochrome P450 family 3 subfamily A member 43)
- ZNRF4 (zinc and ring finger 4)
- ST18 (ST18 C2H2C-type zinc finger transcription factor)
- ZSCAN12 (zinc finger and SCAN domain containing 12)
- AMPD1 (adenosine monophosphate deaminase 1)
- TIMP2 (TIMP metallopeptidase inhibitor 2)
- EIF4B (eukaryotic translation initiation factor 4B)
- KCNK10 (potassium two pore domain channel subfamily K member 10)

Gene set: CPC019 HEPG2 6H-BRD-K10649245-10.0
